# LJP005 HEPG2 24H-CGP-60474-0.37

Organism: Homo sapiens
Source: Enrichr library LINCS L1000 Chem Pert
Set type: genes differentially expressed after treatment with a drug or compound
Resource: https://clue.io/

Up-regulated or higher (109):
ABHD4, ACBD3, ADAM28, ADO, AKR1B10, ALDH1A3, AREG, ARHGEF3, ATF3, AZU1, BEX4, BHLHE41, BLCAP, BTG1, BTG2, BTG3, CA2, CCP110, CDC50B, CDKN1A, CGRRF1, CLEC2B, CSTA, CXCL13, CYP27B1,
CYP4B1, DCP1A, DEFA4, DST, DUSP14, EDN3, EEF1A2, ELL2, EPHX1, ESR1, EYA2, FLRT2, FOSL1, FRS2, FZD6, GADD45A, GCLC, GLUL, GULP1, H1-2, H2AC6, H2BC5, HMOX1, IER5, INPP1,
ISG20L2, KCTD12, KLHL21, KRT5, LOC728855, MAFB, MIR22HG, MLF1, MMP9, MT1E, MT1F, MT1G, MT1H, MT1HL1, MT1M, MT1X, MT2A, PALLD, PLA2G15, POPDC3, PSTPIP2, PTHLH, RALA, RALGDS, RB1CC1,
RGCC, RIPK1, RIT1, RND3, RSL1D1, S100A8, S100A9, SCG5, SCGB1D2, SCGB2A2, SCPEP1, SELENOP, SERPINB2, SLC1A3, SLC30A1, SMAD3, SNAI2, SPARCL1, STK17A, TCF4, TIMM22, TMEM45A, TOB1, TPD52L1, TSC22D3,
TUSC3, TXNRD1, UGDH, UTP3, WT1, XIST, ZBTB16, ZMAT3, ZSCAN31

Down-regulated or lower (82):
AKT1, ALDH2, ALDH8A1, AMDHD2, ANP32E, AURKA, AURKB, BRCA1, C4BPA, CARHSP1, CBX3, CCNA2, CCND1, CEBPA, CHEK2, CIT, COL1A1, COL1A2, COL3A1, COL9A3, CRIP1, CXCL14, CYBA, DAG1, DCN,
DMAC2L, DPYSL2, EIF5A, ELOVL6, ENO1, EPB41L2, ERBB2, ERBB3, FBN1, FGG, GALE, GK, GLRX, HMGA2, HSD17B11, IFITM2, IFITM3, IMPA2, KDELR3, LANCL1, LGR5, LTBP1, LUM, MAN1A1, MCM3,
MCM5, MELK, MET, NMI, NREP, PAFAH1B3, PAPSS2, PEBP1, PLA2G2A, PPA2, PSAT1, PSIP1, PSMG1, RBBP4, RBPMS, RHOBTB3, SEPTIN11, SERPIND1, SKIC8, SKP1, SLC16A3, SLPI, SORL1, STMN1, TCIM,
TFPI, TIA1, TMPO, TOP2A, TUBB, VCAN, VRK1
